Set: LINC00707-ASO_G0238266_AD_06-DEGs
Species: Homo sapiens
Database: Enrichr library FANTOM6 lncRNA KD DEGs
Set type: genes differentially expressed after knockdown, knockout, mutation or overexpression of the named gene
Resource: https://fantom.gsc.riken.jp/6/

Up-regulated or higher (214):
ACOX2, ADA, ADAMTS7, ADAMTSL4, ADAP2, ADGRD1, ALDH3B1, ANGPTL2, ANKDD1A, ANKRA2, ANKRD33B, APBB3, ARHGAP20, ARTN, AS3MT, ASAP3, ATP2A3, BCAM, BDKRB1, BDKRB2, BEST1, CA12, CASTOR1, CCDC68, CCDC69,
CCDC74A, CCDC74B, CCN4, CD68, CDIP1, CEND1, CES2, CFAP300, CFD, CIDEB, CILP2, CLXN, COQ8A, CORO6, CRABP2, CRISPLD2, CTSH, CYFIP2, DMGDH, DNAI3, EEPD1, EPIST, ETNK2, F10, FAIM2,
FAM131C, FAM149A, FAM167A, FAM20A, FAM227A, FAM43A, FBXL9P, FBXO44, FCSK, FGD4, FLT3LG, FRMD8, GGT1, GK, GPR132, GPR162, GRIA4, GSTO2, HAAO, HTRA3, ICAM5, ID4, IGDCC4, IL12A, IL6,
IL6R, INA, INHBA, INSYN1, IRAK2, ISM1, JAG1, JUNB, KIAA1614, KLF4, LAMA3, LCA5L, LGI4, LIF, LINC00673, LINC01426, LINC01778, LINC02985, LINC03014, LOC101928438, LOC105371824, LRRC73, LYL1, LYPD1, LYRM9,
MAGEE1, MAP3K12, MAP3K8, MAP6, MATN1-AS1, MEDAG, METTL27, MIB2, MIR4519, MN1, MNMIP1, MPV17L, MT1A, N4BP2L1, NAP1L3, NAPRT, NDN, NFKBIZ, NOTCH3, NPL, NR4A1, NR4A2, NR4A3, NUDT10, ODAD3,
OPLAH, OSBP2, PCDHGC5, PDPN, PEG3, PEX11G, PHLDB3, PHYH, PLA2G4C, PLEKHA6, PLEKHG1, PLTP, PNMA8A, PNMA8B, POLG2, PPFIA4, PPM1N, PPP1R14A, PRRT1, PTCH1, PTGER1, PTGES, PTH1R, PTP4A3, RAB4A-AS1,
RADIL, RASD1, RCOR2, REEP2, RELB, RGS11, RGS9, RHBDF2, RHOU, RNA5SP284, RNF207, RNF212, RNU6-925P, SARDH, SBSN, SCNN1D, SDSL, SEMA4G, SEZ6L2, SLC16A14, SLC45A1, SOD2, SORL1, SPRY1, SST,
STC1, STEAP2, SULF2, SYNGR3, TAMALIN, TBX1, TBX4, TCEA3, TCIM, TFPI2, TIGD7, TLCD1, TM6SF2, TMEM202-AS1, TMTC2, TNFAIP2, TNFAIP3, TNFRSF10C, TNNT1, TNS2, TNS2-AS1, TNXB, TRAF1, TSGA10, TSSK3,
TWF2-DT, TYMP, VAT1L, VMAC, VWA1, WHRN, ZC3H12A, ZIM2, ZNF304, ZNF385A, ZNF441, ZNF662, ZP3, ZSCAN18

Down-regulated or lower (215):
ABLIM1, ABRACL, ADAM19, ADORA1, AHCYL2, ALG10B, ANKRD11, ANKZF1, ANO4, API5, AQP11, ARHGDIB, ARHGEF26, ARL6, ARMC9, ATG13, ATP1B3, ATP7A, AURKA, AUTS2, BBIP1, BICC1, BMAL2, C2CD2, C9orf40,
CAMK4, CAPN2, CCDC24, CCNE2, CD274, CD47, CDC20-DT, CDC7, CDCA8, CDKN2D, CENPK, CENPQ, CENPU, CENPW, CHAC2, CHCHD6, CHP1, CIDEA, CKAP2L, CKS1B, CLDN1, CLSPN, CNOT10, COL8A1, COLEC10,
CRYZ, CTNNAL1, CTNNBL1, DEPDC1, DERA, DNAJC15, DNAJC6, DPY19L2P2, DSCC1, DTNBP1, EML1, EPRS1, ERO1A, ERRFI1, EXO1, F2RL1, FANCB, FGF1, GALNT15, GALNT5, GAS6-DT, GINS2, GINS3, GMPR, GNG12-AS1,
GPR155, GPR19, GRP, GSN, H1-2, H2BC11, H4C16, HMGB2, HMMR, HS2ST1, ICA1L, IFT25, ITGA11, ITGA6, ITGBL1, IWS1, KCNJ15, KIF20B, KIF23, KRTAP2-3, LAMC1, LINC00452, LINC01204, LOC101927727, LOC105374811,
LOC119746555, LOC124902477, LRIG1, LRIG3, LRRC17, LYN, MANCR, MARCHF3, MARCHF4, MAST2, MC4R, MCC, MCM4, MEAK7, METTL15, MIR199A2, MND1, MPP1, MPV17, MSANTD2, MYPN, NAA20, NAV3, NCK1, NHSL1,
NR2C2AP, NSUN6, NT5DC1, NTAQ1, NUDT15, NXT1, OAS3, ODR4, OSMR, PBRM1, PDE9A, PLOD2, PLXNA2, POLB, POLE3, PPIG, PPP1R7, PPP2R5E, PRLR, PRMT2, PRORP, PRR16, PRXL2A, PSG8-AS1, RAD51AP1,
RAD54B, RALGPS1, RASGRP3, RGMB-AS1, RNF182, RNF4, RPL7L1, RTKN2, RYK, SDHB, SEMA3E, SEMA6D, SERINC2, SGO2, SH3PXD2B, SLC35B3, SLC35F2, SLC6A17, SLC9A7, SMARCE1, SMCHD1, SNCAIP, SPDL1, SRR, SS18,
SSR3, STIMATE, STIMATE-MUSTN1, STMN2, STX16, STX16-NPEPL1, STXBP5-AS1, STXBP6, SUV39H1, TBC1D2, TCAIM, TEAD1, TEX30, TMEM135, TMEM51, TNFSF4, TRIM6, TRMT9B, TSPAN9, TTC27, TTL, TXLNGY, UBE2C, UBE2E3, UBE2T,
UCN, UGGT2, VEGFC, VPS33A, WAPL, WDHD1, WDR75, XG, ZNF100, ZNF273, ZNF33A, ZNF418, ZNF443, ZNF626, ZNF711
